CPC003 VCAP 6H-formestane-10.0
Homo sapiens, Enrichr library LINCS L1000 Chem Pert

Set type: genes differentially expressed after treatment with a drug or compound
Resource: https://clue.io/

Up-regulated or higher (19):
TGM2 CREBZF WWC2 DCHS2 ARFIP1 PRB1 ITCH LSM14A MARS1 RENBP ZNF586 COPZ1 MTCL1 KCND3 CREBBP KRT16 APBB2 CD4 GAR1

Down-regulated or lower (9):
ARHGAP15 AKT1 GM2A PLEKHH3 GAP43 ATOX1 TNFRSF21 CCL5 DIPK2B
